Gene list: GSE225901 0 V 3 DEXAMETHASONE HUMAN
Species: Homo sapiens
Database: Enrichr library RummaGEO DrugPerturbations 2025
Study: GSE225901
Set type: genes differentially expressed after treatment with a drug or compound
Resource: https://rummageo.com/

Up-regulated or higher (31):
ZBTB16, CCND3, PHACTR3, KLF9, VIPR1, ITGA10, SERPINF2, ERRFI1, PEMT, TBC1D8, OTULINL, TMT1A, NUDT16, DNAH5, CD99, EXTL1, HPN, PHGR1, MRC1, SPARCL1, P2RY1, ACP3, FKBP5, SLC30A2, XK,
PGC, PRR15L, FKBP1B, HIF3A, TSC22D3, GJD2

Down-regulated or lower (21):
- ACLY (ATP citrate lyase)
- ARHGEF7 (Rho guanine nucleotide exchange factor 7)
- C2CD4A (C2 calcium dependent domain containing 4A)
- C2CD4B (C2 calcium dependent domain containing 4B)
- CRCT1 (cysteine rich C-terminal 1)
- DDR1 (discoidin domain receptor tyrosine kinase 1)
- DHRS2 (dehydrogenase/reductase 2)
- EXPH5 (exophilin 5)
- FABP5 (fatty acid binding protein 5)
- HECA (HECA ribonucleoprotein granule regulator)
- INPP5F (inositol polyphosphate-5-phosphatase F)
- ISL1 (ISL LIM homeobox 1)
- KIRREL3 (kirre like nephrin family adhesion molecule 3)
- LRFN2 (leucine rich repeat and fibronectin type III domain containing 2)
- LRRTM2 (leucine rich repeat transmembrane neuronal 2)
- MYCBP2 (MYC binding protein 2)
- PAX6 (paired box 6)
- PRSS23 (serine protease 23)
- SOAT1 (sterol O-acyltransferase 1)
- TUBA1A (tubulin alpha 1a)
- TUBA1B (tubulin alpha 1b)
